Gene set: CRCGN014_HEPG2_24H:G03
Species: Homo sapiens
Database: Harmonizome dataset Carcinogenome Chemical Perturbation Carcinogenicity Signatures
Description: p-rosaniline.hcl 40.0 um perturbation at 24 h in HEPG2 (Carcinogenome)
Set type: small molecule perturbation
Association: gene-small molecule perturbation associations by differential expression of gene following small molecule perturbation
Measurement: gene expression by L1000 assay

Increased expression (550):
ANO1, INPP1, FHL2, CAB39, ANKRD10, LCN2, STX1A, FOSL1, SHB, GFOD1, ZFP36, ARHGEF2, KIFBP, MICALL1, TXNRD1, KLHL21, MYC, DNAJB2, POLD4, GFPT1, IER3, BZW2, CDPF1, TESK1, CASC3,
DDIT4, TIMP2, PMAIP1, CASK, HERPUD1, PTPN12, IL4R, IGF2BP2, TIPARP, STK10, CTNNAL1, PHKA1, NPC1, PPP2R5E, FOXJ3, CCDC92, IGFBP3, TOMM34, MVP, SQSTM1, ACOT9, NR1H2, MTHFD2, SLC35F2, CLPX,
MAPKAPK5, EGR1, CYCS, RELB, MAP7D1, GNAI1, NCK2, RFC2, TES, EPN2, TICAM1, PPARD, FUT1, RUSC2, SMAD3, TRIB1, TRIM13, PRAF2, PLK3, CDC42EP1, LARP6, KHDC4, PSMD2, SOCS2, ZMIZ1,
DSG2, PDGFA, CSGALNACT2, H2BC21, BCL7B, GRB10, TBPL1, CDK7, NUP58, CLIP2, MYH9, FOXO4, CHEK1, MACF1, YARS1, RHOG, PPP2R3C, POMZP3, MSN, TP53BP2, KLHL4, JOSD1, ATF6, MAP7, P4HTM,
SRC, TGFB1I1, MBNL1, KDM5A, EGFR, ZYX, ZBTB10, SLC38A2, MYLK, RALB, ANKRD12, CAMTA2, SLC25A13, HSD3B2, PTPRC, CCNA1, EIF3D, TLN1, SMURF1, FASTKD5, HLA-DRA, ADO, PTPN14, GOLT1A, SH3GLB1,
ITGA2, FAM168B, ALAS1, LYN, TERF2IP, LOC128125814, EIF4H, GNL2, PTPRK, ABHD4, TRIM8, TCIRG1, ITPRID2, SMNDC1, DUSP8, BPHL, CSNK1E, ATOSB, ASCC3, CCNJ, TNIP1, ATP6V1E1, ARHGAP22, RGS2, TSC22D3,
EIF4EBP1, PPP1R15A, CACNB3, LRP10, PLSCR3, CAP1, BMAL2, AIRIM, PSMB8, CYTH2, PDE8A, SERPINB2, AFF4, CLDN4, ZBTB6, ANXA11, SARS1, RPS6KA2, RAB11FIP2, CRISP2, MGLL, PRKCD, HECTD3, ELL2, ARHGDIB,
MARK4, JUN, KITLG, E2F2, C2CD2L, PPP1R13L, KPNA4, IKBKE, TBC1D15, EPS8, NPDC1, LORICRIN, BAZ1B, SYNJ2, HSPA1A, GHITM, BIRC2, MAFF, RIN3, TRIP10, ERBIN, CSRNP2, WLS, MAGIX, CLIP4,
IL1RAPL1, GARS1, ANGPT2, TMEM184B, BICD2, ATF4, TAS2R10, SERINC1, DDX10, FEM1C, CAMLG, CAMSAP2, LMBR1L, KIAA0408, GADD45A, PIK3CA, PPP1R26, EIF2B2, OCLN, SNX6, FJX1, RIPK1, OSGIN2, LRRC8E, FMNL3,
GOLT1B, S100A7, MAPK8, RAB9A, MTHFD2L, ANKLE2, ITCH, SH2B3, TFE3, CD9, VPS26A, ETV6, RASGRP3, CDCP1, SUN2, GPC1, UTP14A, H2BC11, MAFG, KIF13B, B3GNT3, DLGAP4, SERPINB7, HIVEP2, NAA35,
H2BC17, IL26, NIBAN1, PFDN2, R3HCC1L, PLPP6, ABL1, CORO2B, USP3, AGO2, TEX10, WIPF1, PDZK1IP1, HSPA1B, AHNAK, CA2, ZNF141, YY1AP1, RGCC, ADORA2B, BRD1, CLK3, ESM1, MCOLN3, ASCC1,
C2CD2, HDAC5, NCOA3, CTNND1, RPAP3, PALM2AKAP2, MIER2, DNASE2B, VAT1, PABPC4, SUPT6H, DNTTIP2, CDK17, RAP1GAP, LHFPL2, HDAC7, NR1D2, AKAP12, SRFBP1, VPS37B, BANP, EVA1B, MAD1L1, SMURF2, MYO1D,
ZCCHC8, VTA1, STEEP1, FXYD5, PRICKLE3, CALML5, RTN4, RRP12, TFAP2A, TNFRSF10D, LIF, SVIL, TAB2, ATP6V1D, ZNF804A, LSR, PSPC1, CSDC2, TUT7, RIOK3, BRSK2, PEA15, CCT3, AGPAT4, BAIAP2,
PER1, PSEN1, TENT4A, CIAO3, EDDM3A, SNAI1, CCSER2, SLC3A2, OSBPL3, ST14, PHLDA2, RTN2, VAMP2, CYP19A1, ITGA5, ATP5F1B, DENND4C, SMR3A, PPARG, H2BC6, NHLH2, CRABP2, NCALD, CDR2L, BCL10,
NCOA4, PLEKHM2, ENOX1, RTCA, BRDT, KAT6A, STX5, TMEM204, PDE5A, GPER1, SPAG9, SNAI2, SUSD6, TOR4A, P2RY10, PRKCI, CUL4B, HCFC2, SNX16, HPSE, DRD1, KLK6, NR3C1, GPR87, ALDH1A3,
TMEM144, GPKOW, SMC5, IER2, TAGLN2, EIF5A2, IL37, PAQR5, ACTR3, INHA, CIZ1, DIRAS2, LNPEP, FBXW11, ZNF225, PRKCQ, RB1, LONRF3, ZNF227, POPDC3, CAMSAP1, ABI1, RNF115, HIC1, POM121C,
MAP1B, CHST7, RAB33A, MEF2D, HTRA1, BAG2, TUBB6, SOX9, PADI2, PEX26, RGS10, ZNF410, MLNR, SLC25A31, FKRP, LPAR2, RFTN1, CHD1, CFLAR, RELA, NUAK2, H2BC3, LY6D, PHF1, ATF3,
SLC4A7, ANXA8L1, SPINT1, RAP1A, IL23A, CSRNP3, PLAUR, GABPB1, SPAG4, NT5E, CREM, MYO5A, SERINC3, TSC1, RGS20, KLK8, PLCL1, YAF2, RASAL2, NACA2, MINK1, PDE6C, RHOC, PELI1, HSF2,
LIN37, SH2B2, SEC14L1, ZBTB33, ETS1, HOXD3, DGKB, KDM6B, PORCN, FOXD1, H2BC14, CDK5R1, ZNF549, LRFN4, KISS1, SPTLC2, PPFIBP1, BCL2L13, SF3B2, PCDHGA11, MICAL1, CLEC5A, SLC5A12, ZFP69B, FOXC1,
HOMER2, IL19, MYO6, QSER1, GALNT15, NOP2, PLEKHH3, PPP1R13B, LZTS3, PARP6, FABP2, SLC49A3, HAUS6, TNFSF9, B2M, RNF32, ST3GAL1, RIPPLY2-CYB5R4, STX4, CARMIL1, BACH2, LOC124900275, F2RL1, PLPPR1, PLA2G4A,
HMGA1, CLCN4, NEUROG2, JHY, EHF, KNTC1, TNIP2, ZNF574, MMAB, ZBTB7C, KLF7, DAZL, GATC, RCBTB2, RAB3B, CLDN10, CATSPERB, ADAM7, ZNF674, ZNF780B, MICAL2, OSMR, MAPK12, PURG, MNAT1,
ITGB5, CNIH3, AATF, GTF2E2, HABP4, CAVIN1, STX3, LCOR, GDI1, SERPINB10, IFRD1, LIPF, TIMP1, IER5, DOHH, BAMBI, DYNC1LI1, UTP25, PXDC1, ZBTB43, CLTA, STMN4, SH3BP4, DNM1L, EIF3A

Decreased expression (518):
B4GAT1, CD320, PARP1, SLC2A6, TCTN1, TARBP1, STUB1, FDFT1, PCCB, SCAND1, RPS4Y1, AKR7A2, MRPL12, PAFAH1B3, PGM1, COG7, POLE2, CEBPA, NIPSNAP1, ALDOC, ADI1, FGFR4, IDH1, HMGA2, MLEC,
PGAM4, FIS1, CETN3, SNRNP25, MYCBP, POLR2I, BLCAP, CCNA2, DECR1, ICAM3, ECH1, LBR, DERA, PSRC1, PIK3R4, HACD3, RPA3, PSME2, LDHD, PSMG1, LAGE3, HMGCS1, PROS1, SKIC2, NLRP2B,
TRAP1, RPIA, PCBD1, TMEM97, GAA, INTS3, TEDC2, UBL5, PLEKHJ1, LSM5, C2CD5, POLR1A, MRPS16, PRCP, GCDH, CBR1, C5, ABCB6, SKIC8, STAMBP, TOP2A, CTSL, PAGR1, HADH, TMEM109,
NT5DC2, NUCB2, CDK1, SLC37A4, SCGB1D1, DAG1, KLHDC2, MYBL2, CRYZ, HSD17B10, TWF2, STAT1, MRPL19, RUVBL1, UBE2C, TSPAN6, THAP11, HAT1, COG4, CETN2, NDUFA7, PLK1, FKBP3, G3BP1, PPIC,
SCCPDH, POP5, MRPL11, EED, MELK, MIS18A, TLR4, SLC5A6, HEBP1, CRELD2, PIGF, PDIA6, AURKB, PSMD10, SNX17, QTRT1, BLOC1S1, USP6NL, NME4, ETFB, AMDHD2, DTYMK, SDF2L1, CENPX, BCL7C,
SLC35B1, RMDN1, HMGCR, LMAN2L, GTF2A2, GATD3, CDC20, MRPL17, LRIG1, GLRX5, SLC25A10, TMEM14A, RBKS, BIRC5, SLC27A5, PGRMC1, ASF1B, LRRC61, COA3, LSM4, ACAA1, BLMH, CDK4, DCK, HSD17B8,
ATP5MC1, DYNLT3, TLCD3A, CHEK2, PSME1, ALDH1A1, CNDP2, NSMCE4A, ITGAE, TFDP1, HSD17B7, MRPL30, CSRP2, AMT, TBC1D10C, ALDH7A1, BST2, PHKB, CPNE3, COA4, ITFG1, GLT8D1, ABHD14A, TMEM50B, LYRM1,
POLR3K, SEPHS1, RWDD3, SIVA1, EPB41L2, TIMM10B, ATRAID, NDUFA3, SNX11, ZNF443, ANAPC15, DECR2, EMC9, PDIA4, ATP5IF1, TMEM106C, NUP107, NDUFB2, BOLA2B, CENPS-CORT, VRK1, PCYT2, ANXA7, MRPL46, DDX3Y,
TSEN34, DEXI, SCML2, SNRPD3, NDUFB7, MSRB1, NENF, ZW10, FBXL12, MYL9, KIFC1, HAGH, ARFIP2, PLA2G2D, PARN, GCSH, SH3D19, NUDT1, LY86, POLR2L, TRIP13, FABP5, PDIA5, PECR, TECR,
TSEN2, ENY2, CSTPP1, ATP5MF, CCDC90B, POLR2G, RCL1, BABAM1, APOM, MRS2, TM7SF2, LYRM9, TIMM8B, NUDT6, TOR3A, DNPH1, ALG6, ZDHHC24, ITGB1BP1, SNRPF, GLYAT, HBQ1, CENPM, TMX1, SLC25A1,
AKAP8, NNT, SCUBE2, SLC35A1, CCS, DPM3, KHK, ABCF3, LSM3, MRPL34, WDR70, PYGL, VKORC1, SUV39H1, KDELR2, LSM6, DUT, SLC9B2, ATP5ME, NTHL1, PRMT1, NFIL3, CBR4, SOAT2, NDUFC1,
FAM174C, TCTN3, FZD7, NDUFA13, BANF1, EDAR, LGALS3BP, POLA1, PFKL, GCAT, CCDC51, ALDH5A1, CA5A, DHRS11, SIRT3, CCNB2, MAT2A, PPA2, ECHS1, PIP5K1B, TMEM126B, ORC6, PTTG1, TRAPPC4, SAMM50,
CARHSP1, RNF43, GEMIN6, SARS2, P2RY14, PIP4K2B, TMEM160, IGFLR1, MSMO1, OCEL1, MTMR4, EIPR1, OXLD1, RECQL4, MLST8, NME3, MRPL23, UNC119B, BAHCC1, CHRNB2, NHP2, RAD54L, FABP1, BMP4, SPPL2A,
MSRB2, PCNA, CDK5, TMEM135, DHCR7, TMEM177, RUVBL2, TRMT5, NME1, NR1H3, SORD, DHRS1, TRMT112, UQCR11, GALNS, NDUFC2, ATF7IP2, HMBS, B4GALT7, DLGAP5, ERBB2, EEF2KMT, FN3KRP, ZDHHC4, POLD1,
ASPSCR1, CCDC86, ATOX1, ERLIN2, SRSF3, SOD1, POP7, GLUL, IL33, COQ3, KIF22, SNF8, DFFB, LGR5, WDR77, PIGK, AAMP, TSR3, AHCY, RIDA, MKS1, ATP8B2, BNIP3, POLD2, ABAT,
NCAPD2, EIF5, ICAM1, ZNF83, HYOU1, SHFL, GINS1, SCARB1, NDUFB3, SPAG16, TFB1M, GTPBP3, ANOS1, THAP7, REX1BD, GYG2, SERPINI1, SMARCD2, ECHDC2, HMGB3, TSPAN13, SEC61A2, WASF3, TK1, IDI1,
THOC6, PPFIA3, FUS, GYS1, LSM7, UNG, HIBCH, MYH10, NPY, PAICS, SPIN2B, LOC124907782, LSM2, PSMB10, PLCB3, NISCH, NEK4, NAGPA, GAMT, CD99, GPD1L, ACOD1, NDUFB1, GBP1, FANCI,
TMEM9B, PNPO, GCA, CYBC1, GPC3, DNAAF2, MAD2L1, RNPS1, TPMT, H2AX, STMN1, NAAA, ACOT13, GALK1, CRTAP, UROS, UQCR10, SPDEF, DCXR, GTF3C1, SDHB, BCKDHB, NTS, TTC31, ARF5,
HSPE1, MADCAM1, CPNE1, HSPB2, GNG10, CALML4, ERG28, MTTP, QDPR, CXCL14, KPTN, TP53RK, RBM14-RBM4, NKG7, CCNF, FIBP, SLC38A10, NDUFS3, KDM1A, GINS2, SULT2A1, AGBL5, SMCO4, NSDHL, ADISSP,
SLIRP, ATP7B, MTARC1, KIF15, MAGED4B, PEPD, APRT, NIT2, IGSF1, CARS2, PIGQ, BOLA1, CKLF-CMTM1, MANF, MRPL4, DHRS4, PEBP1, KDM8, GFUS, PIMREG, SULT1A2, CALCB, TMEM14B, AKR7A3, CZIB,
KIF4A, GGCX, ISOC2, GTF2H5, RBX1, PDF, ZNF274, LANCL1, TARBP2, CENPA, ACKR3, ITGB3BP, NDUFS6, C4BPA, NUP210, ELAC2, MGST2, AKAP7
